Genes Changed In dSPNs Of HdhQ111 Vs HdhQ20 PMID32681824
Homo sapiens, Enrichr library HDSigDB Human 2021

Study: PMID:32681824
Set type: gene signatures collected for Huntington's disease research
Resource: https://www.hdinhd.org/

Genes (79):
- CYFIP2 (cytoplasmic FMR1 interacting protein 2)
- DLGAP1 (DLG associated protein 1)
- GSK3B (glycogen synthase kinase 3 beta)
- NCALD (neurocalcin delta)
- CHN1 (chimerin 1)
- NFE2L1 (NFE2 like bZIP transcription factor 1)
- APOE (apolipoprotein E)
- FOXG1 (forkhead box G1)
- SIPA1L3 (signal induced proliferation associated 1 like 3)
- GPM6B (glycoprotein M6B)
- PLCB1 (phospholipase C beta 1)
- JPH4 (junctophilin 4)
- ANKS1B (ankyrin repeat and sterile alpha motif domain containing 1B)
- PRKCB (protein kinase C beta)
- HTT (huntingtin)
- PIP5K1C (phosphatidylinositol-4-phosphate 5-kinase type 1 gamma)
- LYNX1 (Ly6/neurotoxin 1)
- DLG4 (discs large MAGUK scaffold protein 4)
- MTCL1 (microtubule crosslinking factor 1)
- PPP1R16B (protein phosphatase 1 regulatory subunit 16B)
- PDE10A (phosphodiesterase 10A)
- GPRASP1 (G protein-coupled receptor associated sorting protein 1)
- SEC14L1 (SEC14 like lipid binding 1)
- MAPK8IP1 (mitogen-activated protein kinase 8 interacting protein 1)
- DUSP18 (dual specificity phosphatase 18)
- AGAP3 (ArfGAP with GTPase domain, ankyrin repeat and PH domain 3)
- TTC3 (tetratricopeptide repeat domain 3)
- PPP1R1B (protein phosphatase 1 regulatory inhibitor subunit 1B)
- CKB (creatine kinase B)
- PDE1B (phosphodiesterase 1B)
- EFHD2 (EF-hand domain family member D2)
- HPCAL4 (hippocalcin like 4)
- RASGEF1A (RasGEF domain family member 1A)
- HLF (HLF transcription factor, PAR bZIP family member)
- GIT1 (GIT ArfGAP 1)
- SCN4B (sodium voltage-gated channel beta subunit 4)
- DIRAS2 (DIRAS family GTPase 2)
- EGR1 (early growth response 1)
- ZBTB18 (zinc finger and BTB domain containing 18)
- RAP2A (RAP2A, member of RAS oncogene family)
- PACS1 (phosphofurin acidic cluster sorting protein 1)
- MAPK4 (mitogen-activated protein kinase 4)
- SOCS7 (suppressor of cytokine signaling 7)
- IQSEC2 (IQ motif and Sec7 domain ArfGEF 2)
- CALM1 (calmodulin 1)
- PTMS (parathymosin)
- KCTD1 (potassium channel tetramerization domain containing 1)
- DMTN (dematin actin binding protein)
- ABI1 (abl interactor 1)
- CELF1 (CUGBP Elav-like family member 1)
- MAP1A (microtubule associated protein 1A)
- CACNB3 (calcium voltage-gated channel auxiliary subunit beta 3)
- AHI1 (Abelson helper integration site 1)
- PPP3CA (protein phosphatase 3 catalytic subunit alpha)
- PDP1 (pyruvate dehydrogenase phosphatase catalytic subunit 1)
- EPB41L1 (erythrocyte membrane protein band 4.1 like 1)
- RGS4 (regulator of G protein signaling 4)
- NCKAP1 (NCK associated protein 1)
- LYNX1-SLURP2 (LYNX1-SLURP2 readthrough)
- SEPTIN5 (septin 5)
- SLMAP (sarcolemma associated protein)
- HOMER1 (homer scaffold protein 1)
- RAB6B (RAB6B, member RAS oncogene family)
- GNG2 (G protein subunit gamma 2)
- PHYHIP (phytanoyl-CoA 2-hydroxylase interacting protein)
- SLC25A23 (solute carrier family 25 member 23)
- MDH1 (malate dehydrogenase 1)
- CPNE4 (copine 4)
- GNAO1 (G protein subunit alpha o1)
- CNR1 (cannabinoid receptor 1)
- ZMYND8 (zinc finger MYND-type containing 8)
- ARPP21 (cAMP regulated phosphoprotein 21)
- AGAP2 (ArfGAP with GTPase domain, ankyrin repeat and PH domain 2)
- CTXN1 (cortexin 1)
- FBXL16 (F-box and leucine rich repeat protein 16)
- CST3 (cystatin C)
- RHOBTB2 (Rho related BTB domain containing 2)
- BCR (BCR activator of RhoGEF and GTPase)
- UBTF (upstream binding transcription factor)
